Organism: Homo sapiens
Source: Enrichr library L1000 Kinase and GPCR Perturbations
Set type: genes differentially expressed after knockdown, knockout, mutation or overexpression of the named gene
Resource: https://clue.io/

Up-regulated or higher (300):
PHKA2, SLC49A3, GUCA1A, HYAL3, PPP4R4, GRIK3, HRH4, CLCN1, POMP, ZNF821, KLKB1, PCDHA3, OR6A2, SPTBN5, SYCE1L, NPVF, MORC1, ALDOB, NCAPH2, GCNT4, COMMD4, ART1, THPO, KCNV2, NPHP1,
PCDHB1, FGF18, PDE1C, BTG4, LRP6, C22orf46P, HIF3A, ZKSCAN4, DLG1, TAS2R10, VILL, PPP4R2, ACE, OGFOD2, SEC14L4, PI4K2A, COQ8B, ACRV1, TNFSF18, RBMXL2, C8orf44, OR2B2, DNAJC28, GOLGB1, AVP,
ZNF257, RASAL2, CHMP4A, RPL13A, TRHR, DRICH1, BRD8, NIN, BTBD7, TPT1, SLC5A4, TRIM48, NSUN7, PKDREJ, AGPAT3, UBQLN3, VPS11, EPHA3, GPX5, RIPPLY3, PPBPP2, ZNF749, BAIAP2L2, RPL7, ANKRD36BP2,
DBF4B, IL1RAPL2, CAMK1G, RNF2, ZNF667, SLC38A7, ZNF214, USP29, WNT6, GAD2, TRPV5, OR7A5, RPS2P45, CRH, B3GALT1, NR5A1, HPS1, CMKLR2, SSX7, LOC100130741, HERC2P3, FRAS1, C13ORF41, PFDN6, SLC5A12,
RNF17, PRDM14, DKFZP434C153, SYT5, FLJ20712, GNAT3, MAGEB3, SPO11, MTMR10, TAS2R7, ESS2, SLC39A9, WNT1, BRD7P3, RAPGEF3, NOCT, GPR12, OR7E24, HOXB8, PIGB, BRS3, GNAT2, DDX4, JAK3, KIR2DL4,
BCO1, EEF2, SLC19A4P, APBB2, TSBP1, AKAP3, MYO7B, YWHAH-AS1, CACNA1B, ACVR1B, C2orf42, SYN3, PIK3R4, SCNN1D, AP4E1, MYO3A, PCDH1, SEMA7A, HCRT, SNX19, SLC12A4, PCDHB17P, CHRNE, SYT12, OR1F1,
SLC9A3, HSF2BP, BBS9, PIWIL1, DKFZP547G183, DHX16, VAC14, MAGEL2, ZNF355P, OR12D3, LINC00474, LINC02249, MOCS1, PTPRJ, OR1D2, SLC6A4, BOK, TBX5, CBL, TRPM1, SCN2B, ZNF391, TDRD1, HCG4, RECQL5,
LINC01558, PRKACG, TLL2, GUCY1A2, SPATA6L, SMIM2, DELEC1, NPPA, DUSP7, DCAF11, H3C6, RRH, MELTF, LOC100272228, RING1, SMIM14, TEP1, CRYBA4, MFAP3, SLCO1A2, GCM2, IMPG1, HCRTR2, COL19A1, ATF7,
RAD54L2, CLCN4, SETD2, EFCC1, ZFYVE9, PSD, IFNA7, GALR1, ADRA1A, KLHL9, ANXA2P3, HTR7P1, DRD1, GABARAPL3, PLA2R1, NUDT7, XCR1, MUSK, TEX41, VPS39, LOC51145, GML, KRT19P2, DRD2, NXF2,
RGSL1, GPR6, PSG1, ADAM30, PCDHB8, ZXDB, TTTY2, EPB41L4A, SLC4A1AP, ZNF208, SCN11A, BPY2, OR7E19P, ADCYAP1, TLX1, ZNF471, TGFBR1, EDA, CDH8, DRD3, ACOXL, LINC03124, KHK, DGKE, VPS53,
RPL22, P2RY4, DCAF13, INPP5K, SCIN, OR2F2, GH2, SERP1, H4C8, SPAM1, G6PC2, SARDH, MS4A2, NYX, ATXN8OS, OTUB1, ZKSCAN5, KRT37, NFS1, ADD2, TIGD6, IFNA2, ULK4, SPR, OR10H3,
PCDHGA1, SLC66A3, SH2D3A, SLC14A2, ACR, ASCL3, TAS2R16, HOXC11, MTMR8, OR12D2, LOC284244, TRIM46, PSG9, IFNA16, RFPL3S, HOXA10, FBXO22, SCRN3, FAM106A, IFNA14, TAAR3P, FTL, HFE, TAS2R4, SPIN2A

Down-regulated or lower (300):
TESK1, ADAM18, RPGRIP1, PTGDR, EIF4E, IGH, IKZF1, ADAM20, PCNA, SLC66A1, FASTKD2, SSTR5, GALT, ZWINT, KCNAB3, NPPC, PKD2L1, KCNH1, GPR132, TCF3, USH2A, NR6A1, TBR1, LONP1, CXCR6,
UCP1, MED9, SCNN1G, TAPT1, PANK2, FAM204A, AMELY, PHF2, KCNB2, DIPK2B, NOL10, DGKG, PDC, SENP7, BCAP29, XKR8, GRAP, ATP6V1D, CLEC4E, ADRA1B, ANKEF1, ARL2BP, TRPM8, TMEM97, ARHGEF26,
C22orf31, TREX1, TYMS, CD6, EDA2R, LOC100507164, LHX5, HIVEP3, ARHGEF15, PPP1R12A, GRM1, CABP5, ITPA, PRDM16, FEV, GTPBP1, OCLM, ANKMY1, VAT1, WDR4, HBQ1, TEX28, HTR3B, CDKL1, RPL29,
SYPL1, MKRN3, ADARB2, TMPRSS2, PLA2G2E, INSRR, CCL27, MRPL44, NCR1, PDK3, ZNF280B, SUMO2, PRDM9, TNFRSF4, MIR622, NME8, PDS5B, SSUH2, ADAMTS8, TMPRSS5, PARP11, TBXA2R, DLGAP1, CRYBB3, ALDH1B1,
SERPINE1, RPS4X, CXCR3, STAMBPL1, BAG3, MLL4, PHB2, TIMELESS, RORC, SLC4A5, GABRA3, HCN2, APEX1, AVPR1B, GYPE, E2F3, EIF4EBP1, SPATA1, TRMT9B, IFNA6, FN3K, IARS2, TRAT1, LRRC40, IL4,
RAB4A, CDC14A, CHAF1B, CD28, ELK4, ACSM1, RAD54L, NOS2, MAP2K4, LIMK1, LMO1, NAA35, RHEB, FLJ11710, PCBD1, OR2H1, CACNG5, EXTL1, ABL1, SHBG, SLC25A4, CNOT9, TLL1, LOC730227, TNFSF11,
ZDHHC18, LRRC8B, ZNRF4, FAM215A, PDE12, DIAPH2-AS1, PSD4, SNTB2, NRF1, DGKQ, ECHS1, PRDM5, PPEF2, CASS4, AIPL1, RPL7A, ELOVL6, RBMY2FP, HLA-DOA, HNF4A, FBXW4P1, ZFP64, BACE2, CRACDL, DGCR6L,
PCDHA10, MTHFR, OR10C1, ADGRG3, RREB1, SGSH, CD3G, BCL9, TPSG1, METAP1, FGF3, DSTNP2, IBA57, ONECUT1, IRGC, ADGRB1, CSF2, POU3F4, CEP164, FAM182B, TRIM31, ICOS, FASTKD5, CDX4, CABP2,
MIER2, PRKAG2, TNIP3, PER1, TMCO1, S100A13, CBX2, BCL2L10, NPR2, MRPS18C, ACTB, BARX2, TRBV10-2, PCIF1, UBOX5, IL12RB1, PPIA, GRIK1, KLK15, DPEP2, MOS, TRPC2, POLR3F, LRCH1, NECTIN1,
CIITA, FASLG, PTPN9, SEMA3D, TSSK1B, SLC4A10, GVINP1, PAK1, PARD3, PIN1, E2F1, RAB28, CRYBG2, LRRC14, RBBP4, LZTS1, NDST2, CNTN5, NUP54, LOC440792, COX10, EMC1, TLE1, FSTL4, GRM5,
UBE2I, ELOVL5, TEX13B, BICDL1, KIR3DX1, IL3, MAD2L1, NIPSNAP1, DIMT1, KCNA10, NEUROG1, SH3GL1, PDE6H, MAU2, CHRNA4, IL2, RND3, CLTA, KIAA0319, FEZF2, IL17A, DCAF1, ANXA7, ELAC2, JPT2,
ZNF672, NXT1, PLCB2, CAMKK2, RAX, ASB4, MEST, LRRC42, PRKY, FLAD1, MYO10, NOVA2, ATP5F1D, EPM2A, KCNC4, TPI1, RGP1, DDX28, KCNQ4, C19orf73, CRTC1, ELP1, RBM12B-AS1, NEUROD4, GSTT4

Set: TESK1 knockdown 96h PC3
